HSP90B1
Homo sapiens, CM4AI KOLF21J CRISPRi Gene Perturbation Atlas, Harmonizome

Up-regulated genes (29):
ADGRD2, BEST4, CALCOCO1, CFAP57, CMKLR2, CNDP1, COL16A1, DIRAS3, DNAAF2, DYNLT2, ETFBKMT, FXYD3, INAFM1, INSM1, IRF1, LEFTY1, NHLH2, NRBP2, NUTM2G, PDIA6, PIK3IP1, PKHD1L1, PLA2G4A, PTH2, SGMS2,
SIRT2, SPNS2, UBE2Q2, VASH1
